Organism: Homo sapiens
Source: ChEA3 benchmark signatures
Content: genes that go down after a single transcription factor is knocked out, knocked down or overexpressed (GEO study)

Genes (316):
A2M ACAD8 ACBD7 ACTG2 ACVR1 ADM AIG1 ALDH16A1 ALDH7A1 ALKBH7 ANAPC15 ANXA2P2 ANXA3 AP2M1 APOE ARHGEF12 ARHGEF35 ARHGEF5 ARPIN ASB1 ASL ATG101 ATP5PO ATP6V1G2 B2M
B3GALT1 BAG2 BAHD1 BARD1 BBS4 BID BNC2 BOK C1S CA5BP1 CAB39L CABLES1 CAMK2D CASP8 CCL28 CCN2 CCNA1 CCND2 CD44 CD53 CDX4 CERS6 CHAC1 CLDN7 CLEC4D
CLEC6A CLK1 CLU CMKLR2 CNKSR1 CNPPD1 COA5 COL18A1 COX6B1 COX8A CRABP1 CRCP CREG1 CRIPTO CRYBB1 DDAH1 DDX25 DHRS11 DNAJC12 DPP4 DRAP1 DUSP6 EDF1 EDIL3 EDNRB
EHHADH ENTREP1 EPB41L5 EPCAM EPHA3 ESRP1 ETS1 FABP3 FAXDC2 FGF2 FIGN FKBP7 FLI1 FLT1 FOLR1 FRZB FYRD1 GAP43 GLT8D2 GNG11 GPM6A GPM6B GRB14 GRIA1 GRPR
GULP1 GUSB H2AC15 H2AC20 H2BC21 H2BC4 H4C14 H4C15 H4C4 HAND1 HINFP HLA-DMA HLA-DPB1 HLA-DQB1 HLA-DRA HLA-DRB3 HLA-DRB4 HPGD HYLS1 IFITM3 IL13RA2 KAT2B KCNA6 KCND2 KCTD7
KIF1A KLF7 KLHL4 KLRB1 KRT10-AS1 LAMA2 LAMP5 LANCL1 LHFPL6 LHX2 LIMK1 LINC00174 LINC00537 LIPN LMNA LMO3 LRAT LRRTM3 LXN LYVE1 MAFIP MAL2 MANEAL MANSC1 MAP2K5
MME MPPED2 MRPL2 MRPL46 MT1F MT1G MT1JP MT2A MYB NCK2 NDUFA2 NDUFB3 NECAP1 NEDD4 NFIA NFIB NGRN NIBAN1 NLRP4 NMI NNAT NOSIP NRK NRSN2 OLIG3
PABPC1L PAFAH1B2 PARM1 PARP14 PARP8 PBX2 PCDHB17P PCDHB3 PCDHB8 PDE4B PDZD4 PEAK1 PEX11B PFN2 PHB1 PLCD1 PLXDC2 PODXL POLR2L PPIL3 PRDX5 PRNP PTPRM PTPRU PXDC1
RAB25 RABGEF1 RIC3 RIMS2 RIOX2 RIPK1 RIPOR2 RMDN3 RNASEH2B RNF25 RNLS ROMO1 RPL39L RPPH1 RTP1 RWDD2B RXRG RYR2 RYR3 S100A11 SAT1 SATB2 SBDS SCG3 SCG5
SCRN3 SDHD SEL1L3 SELENOP SEMG1 SERTAD4 SGMS2 SHC3 SHISA3 SLC16A2 SLC22A3 SLC25A38 SLC38A5 SLC44A3 SLC6A9 SLC9A7 SMAD3 SMPDL3B SNORA22 SNORA80E SNORD103B SNORD109A SNORD116-11 SNORD116-21 SNORD116-23
SNORD24 SNORD60 SNORD64 SNORD68 SORL1 SPATS2L SPC25 SPIN4 SPINT1 SRF STAG3L4 STAMBPL1 STRA6 SULT1C4 SYNPO2 TANC1 TBX5 TCF7L1 TDRD5 TERC TFPI2 TFPT TGFBRAP1 THBS1 THYN1
TIMM8B TLCD5 TM4SF18 TMEM216 TMEM248 TMT1B TNFAIP6 TNIK TNMD TPM2 TPRG1L TPST1 TRAF3IP2 TRIM13 TSLIG3B TSPYL5 TVP23A TYRO3 TYW1 UBALD1 USP41P VMA22 VPS11 VPS25 ZNF257
ZNF273 ZNF385D ZNF442 ZNF486 ZNF492 ZNF506 ZNF528 ZNF578 ZNF667-AS1 ZNF680 ZNF69 ZNF737 ZNF788P ZNF826P ZNF90 ZNF93

Experiment: TET1 DEPLETION HUMAN GSE51901 CREEDSID GENE 2987 DOWN
